Elf5 (DataSet_11_035)
Mus musculus, KnockTF

Method: differential expression after knockdown or knockout of a transcription factor or cofactor; direction is not given

Most changed genes, in the source's order (500):
Npy2r, Unc79, Prom1, Dio1, 2810429I04Rik, Slc22a22, Prkcq, Mndal, Cox7b2, Krtap4-25, Slco1a5, Fshb, Bex1, Atp6v1b1, Itgb3, Pbp2, 1700123O21Rik, Mgat5b, Ly9, Dzank1, Papln, Rrad, E430016F16Rik, Myf5, Cst12,
Il22ra1, Siglecl2, Cdh18, Dspp, Ptx3, 6330415B21Rik, Mroh4, Tasl2, S100g, Gpr176, Gbx2, Clic6, 1600014C23Rik, Tinag, Cst5, Sult3a1, Gpha2, 9130024F11Rik, Itgb8, Myh2, Defb9, Fabp2, 4930413E15Rik, Hey1, Rgs13,
Areg, Zim1, Nup210l, Abca16, Grap, Npffr2, Hepacam2, Fam236c, Myo18b, Serpina11, Zdhhc23, Fam169a, Cenpi, Scg3, Nme8, Tfec, Cbln4, Ccdc70, 4930429F11Rik, Ambp, Foxa1, Serpine1, Cypt12, Pdzrn4, Tph1,
Folh1, 4922502N22Rik, Ccr7, Bnipl, Zfp593os, 3632454L22Rik, Tbx2, Ppp1r1a, Myb, Ube2d2b, Serpina1b, 5031426D15Rik, Tmem151a, Efemp1, Inhbb, Stxbp5l, Gsdmc2, Mogat2, Zfp874b, Tslp, Bend7, Mup3, Prl, Naaladl1, Rbm11,
Gpr50, Lypd8, Slc22a3, Fbp1, Dmbt1, Mospd4, Ppp1r3b, Mog, Trim71, Cryba1, Hoxb5, Abat, Krt33b, Mei4, 4933429O19Rik, Cdh16, 4931431C16Rik, Htr3b, Lce1l, Cyp2g1, Clec2g, Krtap16-1, Ptger3, Irs3, Gm266,
Onecut3, Upk3bl, Sned1, Clec10a, Ctrb1, Tmod1, Ces1f, Gm19277, Gm4371, Morc2b, Serpinb1a, Gm4961, Atp12a, Drc2, Hps6, Nobox, Paqr6, Atp1a4, Ampd1, 1700029F12Rik, 6720468P15Rik, Rgs16, Stat4, Krt26, Prps1l1,
Bpifa5, Apln, Npas4, Cldn13, Tcea3, St8sia1, Hmgn3, Egr2, Lgals3, Abcb11, Ucp3, Gpr152, Or10ad1c, Lcn12, Ankrd55, Nt5c1b, Esco2, Dgki, Bard1, Vgll1, Hp, Mir1949, Rasgef1c, Serpinb11, Cd3d,
Rbm45, Pdk3, Foxi1, Ly6d, Ucn2, Prl7a2, Lrrc34, Lce3f, 4930570G19Rik, Asic3, 3110045C21Rik, Kcnh5, Cst11, Pou5f1, Tssk2, Defb4, Klk1b3, Map3k7cl, Nkx6-1, Cdx2, Trpm8, Foxl2os, Tmem82, Il1r1, Rps6kl1,
S100b, Ctsm, Asap3, Vmn1r56, Marco, Igsf6, Akr1c13, Asic1, Prox1, Ctxn3, Myh1, 4930529K09Rik, Ifi204, Usp9y, 4930455C13Rik, B3gnt6, Tekt5, Col9a3, Cylc2, Sptbn4, Pglyrp2, Chrna2, Gm16982, Alpk2, 2610028E06Rik,
Tgm1, Rcn1, Myh4, Atp2b2, Aqp3, Btnl10, D7Ertd443e, G6pc1, Ociad2, Tecrl, Pde6g, Asgr1, Cpb1, Idh1, Slc22a4, Tph2, Gm19461, 4930556M19Rik, Pof1b, Hrnr, Il18rap, Arhgap36, Foxa2, Inhbc, Irs2,
Trim60, Rcan2, Tnnt1, Ska3, Plekhs1, Tex26, Kera, Pnma3, Hes7, 1700019M22Rik, Hoxc8, Klhl23, Lrcol1, Cd19, Pglyrp1, Hs3st3a1, Il13, Aldh1a7, Ngef, 1700020A23Rik, Nhlh1, Gm15850, Wfdc3, Cib3, Krt75,
4930428O21Rik, Carns1, Tnnc2, Hs6st3, Gadd45a, 1700065D16Rik, Dsp, Snhg14, Cps1, Mmp3, Mgst2, Mrgpra4, Erbb4, Tex24, 4930448F12Rik, Pde6a, Hoxb7, Fxyd6, Ifnz, Arhgap22, Sv2c, Cited1, Tchh, Krt2, Smcp,
Mreg, Wdr17, Lhx8, Cd200r4, S100a4, Rnf151, 1810010H24Rik, Slfnlnc, Hsbp1l1, Gabrg2, G530011O06Rik, D730045A05Rik, Bpifb9b, Bbs2, Gjb6, Gm14169, Rab19, Pde3b, Sectm1a, Serpine2, Txndc2, Wfdc12, Rbp4, Klk9, Asb14,
Iqch, Drc10, Snx24, Apod, Cfap184, Fsd2, Vstm5, Pou6f2, Olfm1, Mmp23, Nrl, Hyal5, Npvf, Qsox1, Dkkl1, BC048671, Ppp1r17, Olig2, Cfh, Amy1, Scgb1a1, Aox1, Sobp, Tspan12, Hpdl,
Gm3336, Mkrn3, Glra3, Has3, Sycp3, Epha7, Lhx2, Plcd3, Aard, Pgk2, Sesn1, Actl11, Amtn, Pip, Ammecr1, 5730416F02Rik, Krtap6-5, Sycp2, Gpx8, Fap, 4930512B01Rik, 0610005C13Rik, Reg3a, Reg4, Lman1l,
A530016L24Rik, Ksr2, Cyth4, Rnft2, 4930413F20Rik, Fkbp1b, Fam47e, Cpa5, Cyp27b1, Nuak1, AF067063, Cryz, 1700030C10Rik, Cd163, Adh1, Defb8, Lmod2, 4930447N08Rik, Tat, Etv2, Cdkn2a, Oas1h, Fst, Ephb3, P2ry10,
Jazf1, 4933412O06Rik, AI467606, Samd7, Iqcf5, Enpep, Lep, Fut9, Prss37, Hc, Celsr1, D930020B18Rik, Mtcl3, Arl13a, H2-Ob, Cyp2j13, Cnga4, Kcne3, Cbln1os, Fam209, 1700029H14Rik, Prss45, Fbln7, Megf9, Scara5,
4930453L07Rik, Cmbl, Adam1b, Gja1, Rdh1, S100a9, Glrx, Shisa2, Fam110a, Defb1, Mab21l1, Parm1, Zmat1, Gtsf1l, Lhx4, Cacng8, Vgf, Foxc2, Slco5a1, Efcab6, Csf3, Cds1, 2810471M01Rik, Slc10a1, Ltbp2,
Hydin, Nr2f1os, Hsd3b2, Skint10, Crybb3, Ccdc160, Tmem158, 1700003H04Rik, Clec4a3, Ces1d, Gdf10, Ppp1r3c, Slc13a1, Smim48, Meis2, Atp1b1, A230057D06Rik, 1810065E05Rik, Ifna5, Crygn, Acaa1b, Sox2ot, Tas1r3, Otx2, Gm15941,
Mocs1, Zfp541, B130024G19Rik, Atp2c2, Or5d47, A930011G23Rik, Nudt12, Wnt2b, Prol1, Inmt, Nmur1, Plb1, Fkbp9, H6pd, Gria1, Ucn, 4930429F24Rik, Ttc38, Rtkn2, Nrn1l, Gm829, Grm3, Gm5547, Akr1c14, Pcdhb18
